# BRD-K34092011_-666_MCF7_24.0_h_10.0_um

Organism: Homo sapiens
Source: Harmonizome dataset LINCS L1000 CMAP Signatures of Differentially Expressed Genes for Small Molecules
Set type: small molecule perturbation
Association: gene-small molecule associations by differential expression of gene following small molecule perturbation
Measurement: gene expression by L1000 assay

Increased expression (41):
1060P11.3 AKAP12 APOD BEX1 CHI3L1 COL1A1 COLEC12 CPA3 DDIT4 ENO1 FXYD5 GATM GLRX GLUL HMGCS1 IGF2BP3 IL7R KIF5C LAMP1 LGALS1 NES PGM1 PHLDA1 PLAU PON3
RAMP1 RARRES1 RNASE1 RNF128 SAT1 SDC4 SLC16A3 SLC2A6 SYNGR3 TMEM158 TRIM2 TSKU TXNIP UBE2L6 WLS WNT5A

Decreased expression (19):
- ADI1 (acireductone dioxygenase 1)
- BANK1 (B cell scaffold protein with ankyrin repeats 1)
- DNAJC9 (DnaJ heat shock protein family (Hsp40) member C9)
- HPGD (15-hydroxyprostaglandin dehydrogenase)
- KRT14 (keratin 14)
- MAD2L1 (mitotic arrest deficient 2 like 1)
- PAK1IP1 (PAK1 interacting protein 1)
- PBK (PDZ binding kinase)
- PRPF4 (pre-mRNA splicing tri-snRNP complex factor PRPF4)
- PSAT1 (phosphoserine aminotransferase 1)
- PSMG1 (proteasome assembly chaperone 1)
- RAD51AP1 (RAD51 associated protein 1)
- SULT1C2 (sulfotransferase family 1C member 2)
- TOP2A (DNA topoisomerase II alpha)
- TSC22D3 (TSC22 domain family member 3)
- XBP1 (X-box binding protein 1)
- XPO7 (exportin 7)
- ZC3H15 (zinc finger CCCH-type containing 15)
- ZDHHC6 (zDHHC palmitoyltransferase 6)
